Organism: Homo sapiens
Source: Harmonizome dataset LINCS L1000 CMAP Signatures of Differentially Expressed Genes for Small Molecules
Set type: small molecule perturbation
Association: gene-small molecule associations by differential expression of gene following small molecule perturbation
Measurement: gene expression by L1000 assay

Increased expression (51):
- 1060P11.3
- ACSL1 (acyl-CoA synthetase long chain family member 1)
- ADM (adrenomedullin)
- AHR (aryl hydrocarbon receptor)
- ALB (albumin)
- BHLHE40 (basic helix-loop-helix family member e40)
- C6orf62 (chromosome 6 open reading frame 62)
- CHST2 (carbohydrate sulfotransferase 2)
- COL3A1 (collagen type III alpha 1 chain)
- CP (ceruloplasmin)
- CRYBG1 (crystallin beta-gamma domain containing 1)
- CSRP1 (cysteine and glycine rich protein 1)
- CXCL9 (C-X-C motif chemokine ligand 9)
- DHRS2 (dehydrogenase/reductase 2)
- DNAJC6 (DnaJ heat shock protein family (Hsp40) member C6)
- DPYD (dihydropyrimidine dehydrogenase)
- DSP (desmoplakin)
- F13A1 (coagulation factor XIII A chain)
- HACD2 (3-hydroxyacyl-CoA dehydratase 2)
- HAPLN1 (hyaluronan and proteoglycan link protein 1)
- HK2 (hexokinase 2)
- HOPX (HOP homeobox)
- HSPH1 (heat shock protein family H (Hsp110) member 1)
- IGFBP5 (insulin like growth factor binding protein 5)
- IL17RB (interleukin 17 receptor B)
- KCNJ16 (potassium inwardly rectifying channel subfamily J member 16)
- KRT14 (keratin 14)
- KRT17 (keratin 17)
- LPAR6 (lysophosphatidic acid receptor 6)
- MAN1A1 (mannosidase alpha class 1A member 1)
- MT2A (metallothionein 2A)
- MTA1 (metastasis associated 1)
- NRIP1 (nuclear receptor interacting protein 1)
- PCSK1 (proprotein convertase subtilisin/kexin type 1)
- PDE4B (phosphodiesterase 4B)
- PDGFC (platelet derived growth factor C)
- PDZD2 (PDZ domain containing 2)
- POSTN (periostin)
- PTGER2 (prostaglandin E receptor 2)
- PTGER4 (prostaglandin E receptor 4)
- SCD (stearoyl-CoA desaturase)
- SDC2 (syndecan 2)
- SLC39A8 (solute carrier family 39 member 8)
- SPARCL1 (SPARC like 1)
- TFPI (tissue factor pathway inhibitor)
- TFRC (transferrin receptor)
- THBS2 (thrombospondin 2)
- TLR4 (toll like receptor 4)
- TM4SF1 (transmembrane 4 L six family member 1)
- TOP1 (DNA topoisomerase I)
- TRPS1 (transcriptional repressor GATA binding 1)

Decreased expression (25):
AUTS2, BIK, BTG1, CD9, CHAC1, CLC, CTSG, CYTL1, FCGBP, FIS1, FOXF1, ID2, ITM2C, MBP, NFKBIA, OLFM4, PENK, PIH1D1, PRG2, RCAN1, STAB1, TCN1, TXNIP, UGCG, ZBTB18

Set: BRD-K57309821_-666_HA1E_6.0_h_10.0_um
